Bimatoprost_NCI-H596
Homo sapiens, Harmonizome dataset Tahoe Therapeutics Tahoe 100M Perturbation Atlas

Bimatoprost perturbation in NCI-H596 cell line (Tahoe Therapeutics)

Set type: drug perturbation
Association: gene-drug perturbation associations by differential expression of gene following drug perturbation
Measurement: gene expression by RNA-seq

Increased expression (90):
- GBE1 (1,4-alpha-glucan branching enzyme 1)
- HSP90B1 (heat shock protein 90 beta family member 1)
- SLTM (SAFB like transcription modulator)
- PDE10A (phosphodiesterase 10A)
- CD55 (CD55 molecule (Cromer blood group))
- MAP4K4 (mitogen-activated protein kinase kinase kinase kinase 4)
- ELL2 (elongation factor for RNA polymerase II 2)
- PITPNC1 (phosphatidylinositol transfer protein cytoplasmic 1)
- HNRNPC (heterogeneous nuclear ribonucleoprotein C)
- LAMA4 (laminin subunit alpha 4)
- ASPH (aspartate beta-hydroxylase)
- HMGA2 (high mobility group AT-hook 2)
- PSD3 (pleckstrin and Sec7 domain containing 3)
- NAMPT (nicotinamide phosphoribosyltransferase)
- NALF1 (NALCN channel auxiliary factor 1)
- DSCAM (DS cell adhesion molecule)
- ANKRD11 (ankyrin repeat domain 11)
- PDE4D (phosphodiesterase 4D)
- AKAP13 (A-kinase anchoring protein 13)
- KMT2C (lysine methyltransferase 2C)
- RTN4 (reticulon 4)
- TXNRD1 (thioredoxin reductase 1)
- RERE (arginine-glutamic acid dipeptide repeats)
- HNRNPA2B1 (heterogeneous nuclear ribonucleoprotein A2/B1)
- SYT1 (synaptotagmin 1)
- ENO1 (enolase 1)
- RORA (RAR related orphan receptor A)
- LIMCH1 (LIM and calponin homology domains 1)
- HSP90AA1 (heat shock protein 90 alpha family class A member 1)
- CD44 (CD44 molecule (IN blood group))
- LAMC2 (laminin subunit gamma 2)
- SPAG9 (sperm associated antigen 9)
- SEMA3A (semaphorin 3A)
- FNDC3A (fibronectin type III domain containing 3A)
- INTS6 (integrator complex subunit 6)
- SRPK2 (SRSF protein kinase 2)
- AKAP12 (A-kinase anchoring protein 12)
- ANKRD17 (ankyrin repeat domain 17)
- GCLC (glutamate-cysteine ligase catalytic subunit)
- SMURF1 (SMAD specific E3 ubiquitin protein ligase 1)
- ZMYND8 (zinc finger MYND-type containing 8)
- KMT2E (lysine methyltransferase 2E (inactive))
- EFNA5 (ephrin A5)
- DST (dystonin)
- FN1 (fibronectin 1)
- EXT1 (exostosin glycosyltransferase 1)
- DOCK4 (dedicator of cytokinesis 4)
- TRIO (trio Rho guanine nucleotide exchange factor)
- ESYT2 (extended synaptotagmin 2)
- B2M (beta-2-microglobulin)
- CXCL8 (C-X-C motif chemokine ligand 8)
- MYO1E (myosin IE)
- HIVEP2 (HIVEP zinc finger 2)
- RASSF8 (Ras association domain family member 8)
- ANXA2 (annexin A2)
- RICTOR (RPTOR independent companion of MTOR complex 2)
- RPS12 (ribosomal protein S12)
- CMIP (c-Maf inducing protein)
- PTK2 (protein tyrosine kinase 2)
- FOXP1 (forkhead box P1)
- PDLIM5 (PDZ and LIM domain 5)
- SPTBN1 (spectrin beta, non-erythrocytic 1)
- RPS6 (ribosomal protein S6)
- SMYD3 (SET and MYND domain containing 3)
- DOCK5 (dedicator of cytokinesis 5)
- HSPA5 (heat shock protein family A (Hsp70) member 5)
- STC1 (stanniocalcin 1)
- CDK6 (cyclin dependent kinase 6)
- MBD5 (methyl-CpG binding domain protein 5)
- ZSWIM6 (zinc finger SWIM-type containing 6)
- SAMD4A (sterile alpha motif domain containing 4A)
- FTL (ferritin light chain)
- EGFR (epidermal growth factor receptor)
- VMP1 (vacuole membrane protein 1)
- TBC1D8 (TBC1 domain family member 8)
- PRRC2C (proline rich coiled-coil 2C)
- UBE2K (ubiquitin conjugating enzyme E2 K)
- GAPDH (glyceraldehyde-3-phosphate dehydrogenase)
- SBF2 (SET binding factor 2)
- JARID2 (jumonji and AT-rich interaction domain containing 2)
- ATRX (ATRX chromatin remodeler)
- LOC112694756 (uncharaterized LOC112694756)
- ERBIN (erbb2 interacting protein)
- ERO1A (endoplasmic reticulum oxidoreductase 1 alpha)
- PRELID2 (PRELI domain containing 2)
- MYCBP2 (MYC binding protein 2)
- ARID4B (AT-rich interaction domain 4B)
- ARIH1 (ariadne RBR E3 ubiquitin protein ligase 1)
- PRKCA (protein kinase C alpha)
- EZR (ezrin)

Decreased expression (100):
NKD1, MAML2, RPS16, SNX9, RPLP1, SRRM2, MACF1, ITGB1, NAP1L1, ROBO2, KAT6B, JMJD1C, ZBTB20, PGK1, PTMA, NPC1, LMO7, TAS2R14, YAP1, BTAF1, CARD16, RBM25, RPS8, NDRG1, CALM2,
ARHGAP12, ERRFI1, SERPINE1, MCL1, RIGI, ZFAND3, CPEB4, NAV2, PTPRM, MMAB, TBC1D22A, PPFIBP1, KHDRBS1, ARFGEF2, TCF7L2, FNDC3B, HERC4, CNKSR3, WASF2, AFF4, PABPC1, GPC6, FLNB, CDC42BPA, DCBLD2,
FMNL2, HNRNPK, NF1, CAMTA1, KTN1, KRT8, EGR1, TPT1, EIF1, ANO6, VIM, RPL11, TMSB10, RNF213, FNIP1, RPLP2, ITGA6, RPL23, PTPRG, MYO5B, RPL19, SMG1, MBNL1, ANKRD28, PKM,
AGAP1, ITPR2, SP100, ARHGEF12, SPATA13, SNTB1, MT2A, CDH13, GOLGA4, COL6A3, RABGEF1, GMDS, LAMB3, USP34, EEF2, COL5A2, RPL26, PARD3, RUNX1, CAMKMT, SGIP1, STAG2, BIRC6, YWHAB, HUWE1
